Organism: Homo sapiens
Source: Harmonizome dataset Tahoe Therapeutics Tahoe 100M Perturbation Atlas
Set type: drug perturbation
Association: gene-drug perturbation associations by differential expression of gene following drug perturbation
Measurement: gene expression by RNA-seq

Increased expression (100):
- MDM2 (MDM2 proto-oncogene)
- EEF2 (eukaryotic translation elongation factor 2)
- POLR2A (RNA polymerase II subunit A)
- PCBP2 (poly(rC) binding protein 2)
- MON2 (MON2 regulator of endosome-to-Golgi trafficking)
- ATP5F1B (ATP synthase F1 subunit beta)
- CCNL1 (cyclin L1)
- PPM1D (protein phosphatase, Mg2+/Mn2+ dependent 1D)
- DDB2 (damage specific DNA binding protein 2)
- ASCC3 (activating signal cointegrator 1 complex subunit 3)
- IPO7 (importin 7)
- KDM3A (lysine demethylase 3A)
- HSP90AB1 (heat shock protein 90 alpha family class B member 1)
- ASTN2 (astrotactin 2)
- ETNK1 (ethanolamine kinase 1)
- TAF3 (TATA-box binding protein associated factor 3)
- NEK7 (NIMA related kinase 7)
- KDM6A (lysine demethylase 6A)
- PABPC1 (poly(A) binding protein cytoplasmic 1)
- ADAM17 (ADAM metallopeptidase domain 17)
- THOC1 (THO complex subunit 1)
- KLHL24 (kelch like family member 24)
- FDXR (ferredoxin reductase)
- MATR3 (matrin 3)
- GPHN (gephyrin)
- XPC (XPC complex subunit, DNA damage recognition and repair factor)
- WDR43 (WD repeat domain 43)
- AKAP9 (A-kinase anchoring protein 9)
- RBPJ (recombination signal binding protein for immunoglobulin kappa J region)
- TIGAR (TP53 induced glycolysis regulatory phosphatase)
- CYFIP2 (cytoplasmic FMR1 interacting protein 2)
- TUBA1B (tubulin alpha 1b)
- TFDP2 (transcription factor Dp-2)
- TNFRSF10B (TNF receptor superfamily member 10b)
- RHBDD1 (rhomboid domain containing 1)
- USP15 (ubiquitin specific peptidase 15)
- POLH (DNA polymerase eta)
- HELLS (helicase, lymphoid specific)
- KIF1B (kinesin family member 1B)
- SRPK2 (SRSF protein kinase 2)
- DERA (deoxyribose-phosphate aldolase)
- TBK1 (TANK binding kinase 1)
- TANC1 (tetratricopeptide repeat, ankyrin repeat and coiled-coil containing 1)
- WWTR1 (WW domain containing transcription regulator 1)
- MKLN1 (muskelin 1)
- RICTOR (RPTOR independent companion of MTOR complex 2)
- PDK4 (pyruvate dehydrogenase kinase 4)
- CAMTA1 (calmodulin binding transcription activator 1)
- FLNA (filamin A)
- CDK19 (cyclin dependent kinase 19)
- TM7SF3 (transmembrane 7 superfamily member 3)
- EEF1A1 (eukaryotic translation elongation factor 1 alpha 1)
- MSH6 (mutS homolog 6)
- E2F7 (E2F transcription factor 7)
- DHX15 (DEAH-box helicase 15)
- RAB3GAP1 (RAB3 GTPase activating protein catalytic subunit 1)
- RALGAPB (Ral GTPase activating protein non-catalytic subunit beta)
- OGA (O-GlcNAcase)
- TNFRSF10D (TNF receptor superfamily member 10d)
- ARRDC3 (arrestin domain containing 3)
- PHC3 (polyhomeotic homolog 3)
- SDHA (succinate dehydrogenase complex flavoprotein subunit A)
- DOCK3 (dedicator of cytokinesis 3)
- VPS41 (VPS41 subunit of HOPS complex)
- ATAD2B (ATPase family AAA domain containing 2B)
- ADAM9 (ADAM metallopeptidase domain 9)
- RAB6A (RAB6A, member RAS oncogene family)
- CLDND1 (claudin domain containing 1)
- LAMC1 (laminin subunit gamma 1)
- HELZ (helicase with zinc finger)
- FBXO22 (F-box protein 22)
- PCM1 (pericentriolar material 1)
- SYNE2 (spectrin repeat containing nuclear envelope protein 2)
- RPL3 (ribosomal protein L3)
- TAF15 (TATA-box binding protein associated factor 15)
- PREPL (prolyl endopeptidase like)
- PIK3C2A (phosphatidylinositol-4-phosphate 3-kinase catalytic subunit type 2 alpha)
- UBR4 (ubiquitin protein ligase E3 component n-recognin 4)
- SQSTM1 (sequestosome 1)
- RPS23 (ribosomal protein S23)
- PPP1R15A (protein phosphatase 1 regulatory subunit 15A)
- VDAC1 (voltage dependent anion channel 1)
- BTBD10 (BTB domain containing 10)
- MMS22L (MMS22 like, DNA repair protein)
- SNX13 (sorting nexin 13)
- FANCL (FA complementation group L)
- HSPA8 (heat shock protein family A (Hsp70) member 8)
- PPFIBP1 (PPFIB scaffold protein 1)
- SREBF2 (sterol regulatory element binding transcription factor 2)
- CEP95 (centrosomal protein 95)
- RPSA (ribosomal protein SA)
- COPB2 (coat protein complex I subunit beta 2)
- COG5 (component of oligomeric golgi complex 5)
- RSRC1 (arginine and serine rich coiled-coil 1)
- PER1 (period circadian regulator 1)
- ZNF148 (zinc finger protein 148)
- HLA-A (major histocompatibility complex, class I, A)
- ERO1B (endoplasmic reticulum oxidoreductase 1 beta)
- EMSY (EMSY transcriptional repressor, BRCA2 interacting)
- CCNY (cyclin Y)

Decreased expression (100):
- NLGN1 (neuroligin 1)
- SEMA3A (semaphorin 3A)
- PDE4D (phosphodiesterase 4D)
- PCDH7 (protocadherin 7)
- ROBO2 (roundabout guidance receptor 2)
- TMSB10 (thymosin beta 10)
- HSP90AA1 (heat shock protein 90 alpha family class A member 1)
- MMP12 (matrix metallopeptidase 12)
- AREG (amphiregulin)
- TENM3 (teneurin transmembrane protein 3)
- BIRC3 (baculoviral IAP repeat containing 3)
- LRRTM4 (leucine rich repeat transmembrane neuronal 4)
- DST (dystonin)
- ERBB4 (erb-b2 receptor tyrosine kinase 4)
- VIM (vimentin)
- EHBP1 (EH domain binding protein 1)
- SCD (stearoyl-CoA desaturase)
- CELF2 (CUGBP Elav-like family member 2)
- CENPF (centromere protein F)
- ZNF804A (zinc finger protein 804A)
- TBL1XR1 (TBL1X/Y related 1)
- ANKRD12 (ankyrin repeat domain 12)
- ANXA1 (annexin A1)
- RIMS2 (regulating synaptic membrane exocytosis 2)
- NEBL (nebulette)
- TOP2A (DNA topoisomerase II alpha)
- USP34 (ubiquitin specific peptidase 34)
- PITPNC1 (phosphatidylinositol transfer protein cytoplasmic 1)
- HSP90B1 (heat shock protein 90 beta family member 1)
- TAS2R14 (taste 2 receptor member 14)
- HMGA2 (high mobility group AT-hook 2)
- DPYD (dihydropyrimidine dehydrogenase)
- ERRFI1 (ERBB receptor feedback inhibitor 1)
- CUBN (cubilin)
- SMC4 (structural maintenance of chromosomes 4)
- NR5A2 (nuclear receptor subfamily 5 group A member 2)
- ARL6IP1 (ARL6 interacting reticulophagy regulator 1)
- MYL12B (myosin light chain 12B)
- MKI67 (marker of proliferation Ki-67)
- YAP1 (Yes1 associated transcriptional regulator)
- SLC38A2 (solute carrier family 38 member 2)
- NHSL1 (NHS like 1)
- SERPINB2 (serpin family B member 2)
- HDAC9 (histone deacetylase 9)
- CENPE (centromere protein E)
- CNRIP1 (cannabinoid receptor interacting protein 1)
- MGAT4C (MGAT4 family member C)
- SEMA3C (semaphorin 3C)
- IMMP2L (inner mitochondrial membrane peptidase subunit 2)
- HNRNPA2B1 (heterogeneous nuclear ribonucleoprotein A2/B1)
- PDGFC (platelet derived growth factor C)
- DTNA (dystrobrevin alpha)
- MTAP (methylthioadenosine phosphorylase)
- CLDN1 (claudin 1)
- ADIPOR2 (adiponectin receptor 2)
- ANKS1B (ankyrin repeat and sterile alpha motif domain containing 1B)
- LMO7 (LIM domain 7)
- EDARADD (EDAR associated via death domain)
- WDPCP (WD repeat containing planar cell polarity effector)
- DLC1 (DLC1 Rho GTPase activating protein)
- ACTG1 (actin gamma 1)
- SMURF2 (SMAD specific E3 ubiquitin protein ligase 2)
- PCDH9 (protocadherin 9)
- RPL36 (ribosomal protein L36)
- KCNQ5 (potassium voltage-gated channel subfamily Q member 5)
- L3MBTL4 (L3MBTL histone methyl-lysine binding protein 4)
- DCBLD2 (discoidin, CUB and LCCL domain containing 2)
- GJA1 (gap junction protein alpha 1)
- CDK6 (cyclin dependent kinase 6)
- RPL12 (ribosomal protein L12)
- AHNAK (AHNAK nucleoprotein)
- SLC7A11 (solute carrier family 7 member 11)
- RPL35A (ribosomal protein L35a)
- ANKRD28 (ankyrin repeat domain 28)
- PTGES3 (prostaglandin E synthase 3)
- MAP1B (microtubule associated protein 1B)
- CCSER1 (coiled-coil serine rich protein 1)
- CCDC88A (coiled-coil and HOOK domain protein 88A)
- SLC2A3 (solute carrier family 2 member 3)
- RBMS3 (RNA binding motif single stranded interacting protein 3)
- MSRB3 (methionine sulfoxide reductase B3)
- CCN2 (cellular communication network factor 2)
- TPX2 (TPX2 microtubule nucleation factor)
- NAP1L1 (nucleosome assembly protein 1 like 1)
- INTS6 (integrator complex subunit 6)
- PMEPA1 (prostate transmembrane protein, androgen induced 1)
- TMEM41B (transmembrane protein 41B)
- RPS19 (ribosomal protein S19)
- CBX3 (chromobox 3)
- HSPA5 (heat shock protein family A (Hsp70) member 5)
- ALDH1A1 (aldehyde dehydrogenase 1 family member A1)
- NR2F1 (nuclear receptor subfamily 2 group F member 1)
- COMMD10 (COMM domain containing 10)
- TRA2B (transformer 2 beta homolog)
- TFPI (tissue factor pathway inhibitor)
- RSU1 (Ras suppressor protein 1)
- MYL12A (myosin light chain 12A)
- KIF18B (kinesin family member 18B)
- LRBA (LPS responsive beige-like anchor protein)
- HNRNPD (heterogeneous nuclear ribonucleoprotein D)

Set: Doxorubicin (hydrochloride)_A-427
Doxorubicin (hydrochloride) perturbation in A-427 cell line (Tahoe Therapeutics)
